Gene list: BRD-K84450674_-666_MCF7_6.0_h_10.0_um
Species: Homo sapiens
Database: Harmonizome dataset LINCS L1000 CMAP Signatures of Differentially Expressed Genes for Small Molecules
Set type: small molecule perturbation
Association: gene-small molecule associations by differential expression of gene following small molecule perturbation
Measurement: gene expression by L1000 assay

Increased expression (83):
1060P11.3, ABCC3, ANXA6, ARHGEF2, ARNT2, ASNS, CACNA1A, CCNB1IP1, CHAC1, CHMP4A, CNN3, CST4, DDIT3, DDIT4, DLK1, DPP4, DPYSL3, DUSP1, EXT1, FADS1, FADS2, FAM13A, FHL1, FOLR1, GDF15,
GFPT1, GLRX, GNG11, H1-0, HERPUD1, HMOX1, IER3, INSIG1, IRF9, ITM2C, KRT18, KRT81, LAPTM5, LOC100505650, LXN, MAN1A1, MAP1B, MAP7, MCAM, MKNK1, MLLT11, MMD, MSMO1, MT1M, NDRG1,
NEFL, NNMT, NTRK2, NTS, NUCB2, PAPSS2, PCSK1, PLA2G4A, PLIN2, PRKCB, PTPRO, RFNG, RFX5, RHOB, RTN2, SCG2, SCGB2A1, SCNN1A, SERPINA1, SLC2A6, SLC38A2, SOCS2, STMN2, SV2A, TNFAIP2,
TNFAIP6, TPD52L1, TPP1, TRIB3, TRIM2, TSC22D3, UBE2L6, VCAN

Decreased expression (30):
ADO, ASPN, ATF5, CAB39, CALM1, CCND1, CXCL13, EVL, FABP5, GPRC5A, GRWD1, HLA-DQA1, HPGD, IL1RN, IRS2, KLF4, KLK11, KRT16, KRT17, KRT6A, LPL, LSR, PDGFA, PFN2, POSTN,
PPP2R5E, RRS1, SLPI, SPRR1B, TBX2
